Organism: Mus musculus
Source: Enrichr library SysMyo Muscle Gene Sets
Set type: genes differentially expressed in disease samples or models against controls
Resource: http://sys-myo.rhcloud.com/

Down-regulated or lower (210):
2310065F04Rik, Abhd11, Acadvl, Aco2, Acot13, Adgrf5, Adh1, Aifm1, Ak3, Alas1, Aldh1a7, Aldh5a1, Aspa, Atad3a, Atp5f1a, Atp5f1b, Atp5f1d, Atp5f1e, Atp5mc3, Atp5me, Atp5mj, Baz1a, Blnk, Ca2, Cacnb3,
Cav1, Chchd10, Ckmt2, Clybl, Cmc2, Coq5, Coq9, Cox11, Cox5a, Cox6a2, Cox6b1, Cox6c, Cox7a1, Cox7a2, Cox8b, Coxfa4, Cs, Csrp3, Cyc1, Cyp2u1, Cyp4f18, Dlat, Dap3, Dnajc15, Dock10,
Dusp26, Echs1, Emc2, Endog, Enpp2, Epdr1, Erbb3, Esrra, Etfa, Ethe1, Fads6, Fam162a, Fam185a, Fcgbp, Fdx1, Fgfbp1, Fh1, Fmc1, Fnbp1, Fndc5, Foxred1, Fuom, Gas6, Gatd3a, Gdpd1,
Gfm1, Glrx, Glrx5, Glud1, Cycs, Gm5436, Gm6419, Got1, Gstk1, Hccs, Hibadh, Hrc, Hsbp1l1, Idh3a, Idh3g, Ighm, Inppl1, Ivd, Kcnc4, Kcng4, Klhl6, Dld, Mccc1, Mcrip2, Mcur1,
Mdh1, Mdh2, Me3, Mfn1, Micos10, Micos13, Mindy2, Mmut, Mrpl12, Mrpl39, Mrpl45, Mrpl46, Mrps31, Mrps35, Msrb2, Mterf2, Mtfp1, Mtres1, Ndufa10, Ndufa12, Ndufa6, Ndufa8, Ndufa9, Ndufaf5, Ndufaf6,
Ndufb10, Ndufb11, Ndufb5, Ndufb6, Ndufb7, Ndufb9, Ndufc1, Ndufc2, Ndufs1, Ndufs8, Ndufv1, Ndufv2, Nemp2, Nherf1, Nipsnap2, Nrtn, Nudt8, Oip5os1, Osbpl1a, Ostm1, Oxld1, P2ry14, Parp9, Pdha1, Pdhx,
Pdk2, Pfas, Phf11d, Phyh, Pmpcb, Polr2m, Prdx3, Prdx5, Psmb10, Pstk, Ptges2, Ptpmt1, Pyurf, Raph1, Rasl2-9, Rbms1, Rmdn1, Rogdi, RP23-281H4.12, RP23-380L19.3, Rsad2, S100a1, Samm50, Sdha, Sdhaf4,
Sdhb, Sdhd, Sirt3, Slc25a11, Slc25a12, Slc60a1, Smim20, Smtn, Snph, Sod2, Spdye4a, Sucla2, Suclg1, Tcirg1, Tha1, Thap4, Thoc7, Timm10, Timm17a, Tle5, Tm6sf1, Tmem178b, Tmem25, Tmem70, Trp53inp2,
Trpc3, Tspan3, Tstd3, Ugt8a, Uqcr10, Uqcrc1, Uqcrc2, Uqcrfs1, Uqcrh, Zc3hav1

Set: MGS1186 Murine age10wk gastroc PGC1a KO v WT GSE52550
Study: GSE52550
